Organism: Homo sapiens
Source: Harmonizome dataset DeepCoverMOA Drug Mechanisms of Action
Set type: drug perturbation
Association: gene-small molecule associations by differential expression of gene following small molecule perturbation
Measurement: protein expression by mass spectrometry

High expression (100):
TCP11L2, DGKE, HPX, DIPK1B, TRMT2B, CSGALNACT2, YPEL5, HSBP1, EWSR1, ANKRD20A4P, ZNF28, CROCC2, ARMCX5, ZNF805, NRM, SBNO2, CAPRIN2, ASB8, LRP4, WASHC3, ONECUT2, RAB19, SOX4, RETREG2, LYPD3,
NFE2L1, BACE2, PRAME, SZT2, DOP1A, DST, SEZ6L2, RTL6, RNF220, ACVR1B, CTDSP1, YIF1A, AARS1, KCTD21, TIGD2, IFT70A, APOO, SH3BGRL2, TTC3, MANEA, ICOSLG, HTD2, UBE2G2, SRRD, COL6A6,
FZD7, GFOD1, RFXAP, STC2, DCAF12, CHRNA5, TRAK2, XIRP2, RETSAT, COQ5, NECTIN1, MSH5, ARID5B, CCNY, SLC25A37, COL2A1, ZNF251, RWDD2B, SETMAR, IFI30, ALG12, WDR25, OSER1, CCDC9B, GLMP,
PPHLN1, RASSF8, HHEX, ZFAND2A, TOR4A, HSCB, EBAG9, ZNF669, ZNF814, MYPOP, B3GALNT2, PRXL2C, ACAP3, PIM1, TCEAL8, ENO1, PIGG, NAA38, FADS3, GPR180, DOCK10, LEPROTL1, KATNIP, MTRF1L, CCDC112

Low expression (98):
- AZGP1 (alpha-2-glycoprotein 1, zinc-binding)
- ASTE1 (asteroid structure-specific endonuclease 1)
- DHRSX (dehydrogenase/reductase X-linked)
- GID8 (GID complex subunit 8 homolog)
- ZNRF2 (zinc and ring finger 2)
- CA8 (carbonic anhydrase 8 (inactive))
- SMO (smoothened, frizzled class receptor)
- HDIP1 (HDAC and MIER1 interacting protein 1)
- KSR1 (kinase suppressor of ras 1)
- ZNF205 (zinc finger protein 205)
- PMF1 (polyamine modulated factor 1)
- OTULINL (OTU deubiquitinase with linear linkage specificity like)
- NADK (NAD kinase)
- FGFR1OP2 (FGFR1 oncogene partner 2)
- JPT1 (Jupiter microtubule associated homolog 1)
- TJP1 (tight junction protein 1)
- SLC38A12 (solute carrier family 38 member 12)
- MFHAS1 (multifunctional ROCO family signaling regulator 1)
- RGS12 (regulator of G protein signaling 12)
- ALKBH5 (alkB homolog 5, RNA demethylase)
- FKRP (fukutin related protein)
- CASKIN1 (CASK interacting protein 1)
- BAK1 (BCL2 antagonist/killer 1)
- TTYH3 (tweety family member 3)
- TFAP2E (transcription factor AP-2 epsilon)
- EVL (Enah/Vasp-like)
- ZNF165 (zinc finger protein 165)
- SP4 (Sp4 transcription factor)
- EDEM2 (ER degradation enhancing alpha-mannosidase like protein 2)
- PIGH (phosphatidylinositol glycan anchor biosynthesis class H)
- H2AC18 (H2A clustered histone 18)
- AKIRIN2 (akirin 2)
- ZBED2 (zinc finger BED-type containing 2)
- KLHDC10 (kelch domain containing 10)
- TCHP (trichoplein keratin filament binding)
- ZNF184 (zinc finger protein 184)
- MBP (myelin basic protein)
- MYO15B (myosin XVB)
- HDAC4 (histone deacetylase 4)
- TPST2 (tyrosylprotein sulfotransferase 2)
- TACSTD2 (tumor associated calcium signal transducer 2)
- RARS2 (arginyl-tRNA synthetase 2, mitochondrial)
- OSTM1 (osteoclastogenesis associated transmembrane protein 1)
- FRMD5 (FERM domain containing 5)
- TNPO2 (transportin 2)
- CNKSR1 (connector enhancer of kinase suppressor of Ras 1)
- ZDHHC2 (zDHHC palmitoyltransferase 2)
- ZFHX4 (zinc finger homeobox 4)
- FLAD1 (flavin adenine dinucleotide synthetase 1)
- HEMK2 (HemK methyltransferase 2, ETF1 glutamine and histone H4 lysine)
- EIF3C (eukaryotic translation initiation factor 3 subunit C)
- ZNF436 (zinc finger protein 436)
- BCKDHB (branched chain keto acid dehydrogenase E1 subunit beta)
- SLC45A1 (solute carrier family 45 member 1)
- SCD (stearoyl-CoA desaturase)
- MIEN1 (migration and invasion enhancer 1)
- SLC66A2 (solute carrier family 66 member 2)
- SHC4 (SHC adaptor protein 4)
- ERCC8 (ERCC excision repair 8, CSA ubiquitin ligase complex subunit)
- LRP10 (LDL receptor related protein 10)
- ROGDI (rogdi atypical leucine zipper)
- FOXJ3 (forkhead box J3)
- EYS (EGF-like photoreceptor maintenance factor)
- TP53 (tumor protein p53)
- CERCAM (cerebral endothelial cell adhesion molecule)
- DRC4 (dynein regulatory complex subunit 4)
- PTP4A2 (protein tyrosine phosphatase 4A2)
- TAB1 (TGF-beta activated kinase 1 (MAP3K7) binding protein 1)
- KLC3 (kinesin light chain 3)
- CAMTA2 (calmodulin binding transcription activator 2)
- RHBDF2 (rhomboid 5 homolog 2)
- TRAF3IP2 (TRAF3 interacting protein 2)
- ZFAT (zinc finger and AT-hook domain containing)
- IL17RA (interleukin 17 receptor A)
- ITPKB (inositol-trisphosphate 3-kinase B)
- TMEM63A (transmembrane protein 63A)
- ENTR1 (endosome associated trafficking regulator 1)
- PIEZO1 (piezo type mechanosensitive ion channel component 1 (Er blood group))
- FAM241A (family with sequence similarity 241 member A)
- CLN3 (CLN3 lysosomal/endosomal transmembrane protein, battenin)
- LSM11 (LSM11, U7 small nuclear RNA associated)
- DENND11 (DENN domain containing 11)
- LYPLA2 (lysophospholipase 2)
- LAPTM4A (lysosomal protein transmembrane 4 alpha)
- NFKBIL1 (NFKB inhibitor like 1)
- HDAC8 (histone deacetylase 8)
- GINM1 (glycosylated integral membrane protein 1)
- AREL1 (apoptosis resistant E3 ubiquitin protein ligase 1)
- MAP2K5 (mitogen-activated protein kinase kinase 5)
- IER3IP1 (immediate early response 3 interacting protein 1)
- ANTXR1 (ANTXR cell adhesion molecule 1)
- CTHRC1 (collagen triple helix repeat containing 1)
- PAQR4 (progestin and adipoQ receptor family member 4)
- PSMB9 (proteasome 20S subunit beta 9)
- ATP5F1D (ATP synthase F1 subunit delta)
- CYP4F22 (cytochrome P450 family 4 subfamily F member 22)
- CDC42EP3 (CDC42 effector protein 3)
- BMP4 (bone morphogenetic protein 4)

Set: Rucinol
Link: https://pubchem.ncbi.nlm.nih.gov/compound/205912
